# AG-1024

Organism: Homo sapiens
Source: Enrichr library LINCS L1000 Chem Pert Consensus Sigs
Set type: genes differentially expressed after treatment with a drug or compound
Resource: https://maayanlab.cloud/sigcom-lincs/#/Download

Up-regulated or higher (240):
ACBD3, ADD3, AGA, AHNAK, ALCAM, ALDH1A2, ALDH1A3, ANO1, ANXA3, ANXA5, APLP2, ARCN1, ARHGEF2, ARMCX2, ARMCX3, ARPC1B, ASAP2, ASNS, ATF3, ATF4, ATXN1, BHLHE40, CAPG, CBS, CCDC90B,
CCK, CCN1, CCN2, CCNA1, CCNB1IP1, CD55, CEBPG, CHAC1, CHI3L2, CHIC2, CHMP4A, CLDN3, CLDN4, CLDN7, COG5, COL1A2, COL5A2, COL6A2, COL6A3, CREB3L2, CSGALNACT1, CSGALNACT2, CST6, CSTA, CTBS,
CTH, CTSH, CXCL2, CXCL3, CXCL8, CYB5R2, DDIT3, DDIT4, DDX10, DIAPH2, DKK1, DNAJB2, DNAJB9, DUSP5, DUSP6, ECT2, EGR1, EGR3, EIF2S2, EIF4EBP1, EIF5A, FEZ1, FHL2, FKBP11, FN1,
FOSB, FSTL1, G0S2, GALE, GALNT3, GDF15, GFPT1, GLIPR1, GLRX, GPRC5A, GSTO1, GTPBP2, HAX1, HBB, HBEGF, HERPUD1, HES1, HK2, HMGA2, HSD11B1, HSP90B1, HSPA13, IER2, IER3, IFRD1,
IGF2BP2, IGF2BP3, IGFBP5, IL1A, IL1B, IL6, INHBA, INHBE, ISG20, ITGA5, ITM2A, JCHAIN, KDELR3, KLF4, KRCC1, KRT19, KRT7, KYAT3, LAMA3, LAMC2, LARP6, LEF1, LGALS1, LGALS3, LIF,
LMO4, LOX, LPXN, LRIF1, LTF, LY96, MAGED2, MAP4K4, MET, MICAL2, MKNK2, MLLT11, MLPH, MMP12, MOCOS, MTHFD2, N4BP2L2, NCF2, NEBL, NES, NKX3-1, NOTCH2NLA, NRGN, NT5E, NTRK2,
NUPR1, P4HA2, PCK2, PDGFRA, PDLIM4, PENK, PHGDH, PHLDA1, PHLDA2, PHYH, PLAU, PLAUR, PLCB1, PLOD2, PMAIP1, POLD4, POU2AF1, PPP2R3C, PROM1, PSAT1, PSPH, PTGS2, PTX3, PYCR1, PYGB,
RAB6A, RAD23B, RCAN1, RGS10, RGS4, RIT1, RPL39L, RSL24D1, RUBCNL, S100P, SAT1, SCFD1, SDC4, SEC24D, SERINC5, SERP1, SERPINA3, SERPINB9, SERPINE1, SERPINE2, SH3YL1, SHMT2, SIAH2, SLC1A4, SLC2A10,
SLC35A3, SLC38A1, SLC38A2, SLC3A2, SLC7A11, SMOX, SORBS2, SOX9, SPATS2L, SPOCK1, SPTAN1, STAMBP, STC1, STC2, STEAP1, STT3A, TACSTD2, TFF1, TGFBI, TGIF1, TIMP1, TM4SF1, TMEM106B, TMEM268, TMEM45A,
TMSB15A, TNFAIP6, TNFRSF12A, TPBG, TPD52L1, TRIB3, TSC22D1, UPP1, VCAN, WIF1, WIPI1, WNT5A, XBP1, XPOT, ZNF277

Down-regulated or lower (246):
ADAM28, ADAMDEC1, ADH1B, ADRA2A, AGTR1, AHR, AKR1C1, AKR1C2, AKR1C3, ANGEL1, AQP3, ASB13, AURKB, B4GALT5, BCAT2, C1QA, C1QB, C3, CAPN15, CCDC86, CCL19, CD320, CD96, CDC20, CDH19,
CGA, CHCHD7, CHERP, CHGB, CITED2, CLU, CLUH, COG2, COG7, CP, CSF2RB, CTNS, CTPS1, CTSA, CTSD, CXCL14, CXCL9, CYB5A, CYP4B1, DCTPP1, DDX39A, DHFR, DIPK1A, DKC1, DNAAF2,
DNAAF5, DNAJA1, EIF3B, ELK3, ENPP2, EXOSC2, EXT1, FABP5, FASN, FASTKD5, FBL, FEN1, FGFR3, FJX1, FKBP5, FOXO1, FRAT2, G3BP1, G6PC3, GALNT14, GAS1, GCG, GEMIN4, GIMAP6, GINS1,
GINS2, GPNMB, GPX3, GRWD1, GYS1, HNRNPAB, HNRNPM, HOXA5, HOXB2, HOXD1, HPGD, HS3ST1, HSPA1A, HSPA8, HSPB8, ICMT, IFRD2, IGLL1, INSM1, IPO13, IRAK1, IRX5, JAM2, KCNS3, KIAA0930,
KPNA2, LAP3, LAPTM4B, LARS2, LGALS3BP, LGALS4, LGR4, LIG1, LIPA, LPCAT1, LPIN1, LPL, MAB21L1, MAEA, MAF, MAGEA12, MAGEA3, MAGEA6, MARCKS, MCM10, MCM2, MCM3, MCM4, MCM5, MCM6,
MCM7, MEIS1, MFAP5, MRM3, MRPS2, MRTO4, MTCL1, MTRR, MTUS1, MVP, NASP, NAT10, NBEA, NME1, NOC2L, NOLC1, NOP16, NOP56, NSDHL, NUCLEOLIN, NUP62, NXN, OLFM1, PABPC4, PARP1,
PCNA, PDZK1, PEG10, PFAS, PFKM, PIK3C2B, PIK3R4, PLCB3, PLN, PMPCA, PNMA2, POLR2L, PPRC1, PRKAR2B, PRPF4, PRTN3, PSME3, PUS7, PVALB, PWP2, QDPR, RASA4, RBM14, RBM8A, RCL1,
RGS1, ROBO1, RPL10, RRP1B, RRS1, RUNX3, RUVBL1, RUVBL2, S100A8, SALL2, SAMSN1, SCG2, SCGN, SELENOP, SESN1, SFPQ, SHB, SHOX2, SHQ1, SKP2, SLC25A1, SLC27A2, SNAP25, SNAPC4, SNRNP25,
SORBS1, SPINK1, SPON1, SPR, SRI, SRM, SRRT, SRSF1, STAB1, STUB1, SYBU, TARP, TBC1D16, TENT4A, TENT5A, TGFBR2, TGIF2, THAP11, TIMM13, TIMM22, TLE1, TLN1, TM4SF4, TMEM115, TMEM14A,
TMEM164, TMEM70, TMEM97, TRIAP1, TRIM14, TRIM28, TRIP13, TSPAN3, TTLL12, TTR, TUFM, TUSC2, TWNK, UBAP2L, VCAM1, VNN1, WDR3, WT1, ZNF512B, ZNF544, ZNF629
